Organism: Homo sapiens
Source: Harmonizome dataset CMAP Signatures of Differentially Expressed Genes for Small Molecules
Set type: small molecule perturbation
Association: gene-small molecule associations by differential expression of gene following small molecule perturbation
Measurement: gene expression by microarray

Increased expression (99):
ABCC3, AGRP, AKAP11, AKAP7, ALPG, ARHGAP35, ASIC1, BAIAP3, BAZ2A, C10orf95, CACNA1A, CCL21, CDH6, CHRNA3, CLEC2B, COL1A1, CPNE7, CSF1, CTSE, ELOA2, ELOVL5, ETV7, EXOSC1, FBXO41, FGFR1,
FOSL2, FOXP3, FRMD4B, FSCN1, GALNT3, GATA4, GDPD5, GPSM3, GSTM5, HLA-DPA1, HOXA4, HS6ST1, HSD17B14, IGL, IL1RAPL2, INPP5B, IQSEC2, KIF1C, KIR2DS1, KRT31, LIME1, LSS, LY9, MARK4, MGAT2,
MINK1, MIR9-1HG, MRC2, MSX2, MYLK, NCOA2, NLE1, NOP16, NPPA, NR4A2, NRG2, NRIP3, NSD3, OR2F1, OTUB2, PDE4DIP, PIPOX, POLM, PON1, PPP5C, PRRG4, RASAL2, RASSF8, RND1, RTN2,
SAYSD1, SCAI, SDC2, SEC14L4, SEMA4D, SERPINA10, SGCD, SLC25A21, SLN, SNRK, SNW1, SPEG, SPHK2, SPTLC3, SWAP70, TCN1, TGM2, TP53AIP1, TTLL5, UTRN, VAC14, VEGFA, VPS13B, ZC3H13

Decreased expression (98):
ABCB7, ABHD4, ACAD10, ANXA1, ARRB1, ARSB, C19orf73, CABYR, CASD1, CEMIP2, CLDN15, CRELD1, CRYBB2P1, CRYBG3, CUL9, DGCR11, DHX35, DUSP13B, DZANK1, ELP3, ENTPD7, EPB41L5, EXOC5, F3, FAAH,
FADS3, FAM186A, FBXL2, FBXL6, FER, FERRY3, FKBP5, GAMT, GLS2, GRAMD2B, H2AC13, H2BC11, IMPACT, INPPL1, IPO8, KIAA0513, KIF13B, KIFAP3, KLF11, LARP6, LIG4, LINC00339, LOC390998, LYPD1, LZTFL1,
MAP1S, MAP3K2, MBTPS2, MTMR12, MTNAP1, NDE1, NDUFB7, NKX3-2, NPY5R, NRSN2, NUBPL, PARP16, PGGT1B, PHLDA3, PLEKHB1, PMCH, PRICKLE3, PRKACG, PRR14L, PRRG1, PTPN9, QTRT1, RAB11FIP5, RAC3, RFTN1,
RNASEL, RNF122, SKA1, SMPDL3B, SPINK4, SPINK5, SPRYD7, STK16, TCHH, TCTA, TMEM260, TNFRSF14, TNKS2, TUT1, UAP1L1, UBQLN4, ZNF324, ZNF34, ZNF510, ZNF571, ZNF654, ZNF74, ZSCAN26

Gene set: 3-hydroxy-DL-kynurenine-2654
